Organism: Homo sapiens
Source: Enrichr library LINCS L1000 Chem Pert
Set type: genes differentially expressed after treatment with a drug or compound
Resource: https://clue.io/

Up-regulated or higher (47):
- AAGAB (alpha and gamma adaptin binding protein)
- ANGPT2 (angiopoietin 2)
- ANXA2P1 (annexin A2 pseudogene 1)
- ARID4B (AT-rich interaction domain 4B)
- BCR (BCR activator of RhoGEF and GTPase)
- BRD3OS (BRD3 opposite strand)
- CBX3 (chromobox 3)
- CEP97 (centrosomal protein 97)
- CHMP6 (charged multivesicular body protein 6)
- CRTC3 (CREB regulated transcription coactivator 3)
- CRY2 (cryptochrome circadian regulator 2)
- DDX28 (DEAD-box helicase 28)
- DTL (denticleless E3 ubiquitin protein ligase adapter)
- HLA-DMA (major histocompatibility complex, class II, DM alpha)
- HSPH1 (heat shock protein family H (Hsp110) member 1)
- HUS1 (HUS1 checkpoint clamp component)
- LMX1B (LIM homeobox transcription factor 1 beta)
- MAP2K2 (mitogen-activated protein kinase kinase 2)
- MEIS3P1 (Meis homeobox 3 pseudogene 1)
- MELK (maternal embryonic leucine zipper kinase)
- MSX1 (msh homeobox 1)
- MT1G (metallothionein 1G)
- MTMR7 (myotubularin related protein 7)
- NBR1 (NBR1 autophagy cargo receptor)
- NCR3 (natural cytotoxicity triggering receptor 3)
- NR0B1 (nuclear receptor subfamily 0 group B member 1)
- NR0B2 (nuclear receptor subfamily 0 group B member 2)
- NR4A2 (nuclear receptor subfamily 4 group A member 2)
- NRIP1 (nuclear receptor interacting protein 1)
- OLFML2B (olfactomedin like 2B)
- PAN2 (poly(A) specific ribonuclease subunit PAN2)
- PCLAF (PCNA clamp associated factor)
- PLXNB2 (plexin B2)
- POLD4 (DNA polymerase delta 4, accessory subunit)
- POU4F3 (POU class 4 homeobox 3)
- PRDM2 (PR/SET domain 2)
- PRDM4 (PR/SET domain 4)
- PSIP1 (PC4 and SRSF1 interacting protein 1)
- PTK2B (protein tyrosine kinase 2 beta)
- PTMA (prothymosin alpha)
- RUVBL1 (RuvB like AAA ATPase 1)
- SH3BP5 (SH3 domain binding protein 5)
- SYNGR3 (synaptogyrin 3)
- TBC1D1 (TBC1 domain family member 1)
- TCP10L (t-complex 10 like)
- TOX4 (TOX high mobility group box family member 4)
- WASHC3 (WASH complex subunit 3)

Down-regulated or lower (69):
EPB41L3, GDPD5, ARHGAP35, ISG20, EIF5A, ATG4A, AKR1C1, AQP4, CRB1, TCF3, KIR2DL2, AURKA, HBB, IRX5, HTR3A, CSPG4, IKBKE, ITGB5, KIAA0509, BTC, NRXN2, EIF1AX, KRT33A, PYCR3, CLEC7A,
PLEKHH3, EPAS1, NUP98, ESS2, LAMB4, IFT122, ACO2, DLC1, NCKAP1, ARID1A, ALDOA, PTGER3, ACTG1, CCL18, TESK1, SLC26A1, KDM6A, IL6ST, GM2A, CTNND1, CASP10, KLK2, ITGBL1, EFCAB11, IFT81,
CIAO1, RREB1, MEAK7, CLEC1B, CD24, BCLAF1, NPHS2, NPHS1, PLK1, APRT, CDH6, RSU1, TM4SF5, PIK3R3, ARHGAP33, OPRM1, ACKR4, LILRB2, TMT1A

Gene set: CPC012 SKB 24H-k784-3187-10.0
